Organism: Homo sapiens
Source: Enrichr library LINCS L1000 Chem Pert
Set type: genes differentially expressed after treatment with a drug or compound
Resource: https://clue.io/

Up-regulated or higher (47):
- HSPA1L (heat shock protein family A (Hsp70) member 1 like)
- CHRDL1 (chordin like 1)
- ACAA2 (acetyl-CoA acyltransferase 2)
- ADCYAP1 (adenylate cyclase activating polypeptide 1)
- TP53 (tumor protein p53)
- AKR1A1 (aldo-keto reductase family 1 member A1)
- CIZ1 (CDKN1A interacting zinc finger protein 1)
- CCR1 (C-C motif chemokine receptor 1)
- AAK1 (AP2 associated kinase 1)
- H2BC8 (H2B clustered histone 8)
- ATP8A1 (ATPase phospholipid transporting 8A1)
- NPM1 (nucleophosmin 1)
- EP400 (E1A binding protein p400)
- ITGB5 (integrin subunit beta 5)
- C1QL1 (complement C1q like 1)
- ATN1 (atrophin 1)
- ARHGEF17 (Rho guanine nucleotide exchange factor 17)
- CLEC4A (C-type lectin domain family 4 member A)
- CFAP45 (cilia and flagella associated protein 45)
- ADCY2 (adenylate cyclase 2)
- CRISP1 (cysteine rich secretory protein 1)
- CASQ2 (calsequestrin 2)
- CDKN2A (cyclin dependent kinase inhibitor 2A)
- CCDC144A (coiled-coil domain containing 144A)
- XK (X-linked Kx blood group antigen, Kell and VPS13A binding protein)
- L1CAM (L1 cell adhesion molecule)
- TPI1 (triosephosphate isomerase 1)
- APIP (APAF1 interacting protein)
- CLCNKB (chloride voltage-gated channel Kb)
- NOTCH1 (notch receptor 1)
- ADAMTS8 (ADAM metallopeptidase with thrombospondin type 1 motif 8)
- GNB5 (G protein subunit beta 5)
- CLTA (clathrin light chain A)
- ATP2B1 (ATPase plasma membrane Ca2+ transporting 1)
- ACTL8 (actin like 8)
- CDKN2D (cyclin dependent kinase inhibitor 2D)
- PLS1 (plastin 1)
- AKIRIN2-AS1
- IDH2 (isocitrate dehydrogenase (NADP(+)) 2)
- CA5BP1 (carbonic anhydrase 5B pseudogene 1)
- NAXD (NAD(P)HX dehydratase)
- ALG12 (ALG12 alpha-1,6-mannosyltransferase)
- ABL1 (ABL proto-oncogene 1, non-receptor tyrosine kinase)
- AKT1 (AKT serine/threonine kinase 1)
- ANP32A (acidic nuclear phosphoprotein 32 family member A)
- CBLL1 (Cbl proto-oncogene like 1)
- CRB1 (crumbs cell polarity complex component 1)

Down-regulated or lower (90):
ABHD2 ACTB ACTR5 ADAM5 ADGRE3 AEBP1 AMBRA1 AMD1 AMH ANKHD1 ARL1 ATP5MJ ATP6V1D ATP8B4 BAHCC1 BCL6 BOP1 C19orf53 C2CD2 C7 C8A CALR CASP1 CASP3 CCDC33
CCDC40 CD47 CDC42 CDKL5 CES3 CHD9 CHMP6 CHRNA4 CIAO3 CLTCL1 CNOT4 CPE CRYBB1 CTTN CYP2C9 DCAKD DCP1A DLEC1 DPY19L2P2 DUSP3 EED EIF3H FEZ2 FGFR2 FOLH1
GABRG2 GAP43 GK GPX7 GRAMD1C GRK3 GUCY1A2 H2AC4 H2AC6 H2AC8 HGF HNRNPH2 HNRNPU HPCA IL1B JMJD6 KIF18B KIFBP LAGE3 LSR LYRM1 MBNL1 MYL9 NIPSNAP1 OXCT1
PAFAH1B3 PGRMC1 PSME2 PSMG1 PTPRK QTGAL RBMS1 RRP8 SEC61A2 SNTB2 STAT5B TGFBR2 TIMM17B TPD52L2 UBE3B

Gene set: CPC014 VCAP 24H-s1042-10.0
